# CPC019 HA1E 6H-BRD-A14985772-10.0

Organism: Homo sapiens
Source: Enrichr library LINCS L1000 Chem Pert
Set type: genes differentially expressed after treatment with a drug or compound
Resource: https://clue.io/

Up-regulated or higher (46):
- ADA (adenosine deaminase)
- ADCK2 (aarF domain containing kinase 2)
- ADCY9 (adenylate cyclase 9)
- ALPG (alkaline phosphatase, germ cell)
- AMT (aminomethyltransferase)
- AP5Z1 (adaptor related protein complex 5 subunit zeta 1)
- APOC4 (apolipoprotein C4)
- BAZ2A (bromodomain adjacent to zinc finger domain 2A)
- BRCA2 (BRCA2 DNA repair associated)
- BTF3P11 (basic transcription factor 3 pseudogene 11)
- CACNB2 (calcium voltage-gated channel auxiliary subunit beta 2)
- CANT1 (calcium activated nucleotidase 1)
- CCHCR1 (coiled-coil alpha-helical rod protein 1)
- CDK19 (cyclin dependent kinase 19)
- CEP170 (centrosomal protein 170)
- CEP57 (centrosomal protein 57)
- CIB2 (calcium and integrin binding family member 2)
- CLTB (clathrin light chain B)
- CPSF7 (cleavage and polyadenylation specific factor 7)
- CTNNA1 (catenin alpha 1)
- CTSE (cathepsin E)
- CYP51A1 (cytochrome P450 family 51 subfamily A member 1)
- DEXI (Dexi homolog)
- DR1 (down-regulator of transcription 1)
- EHD2 (EH domain containing 2)
- FBXL6 (F-box and leucine rich repeat protein 6)
- GAPDH (glyceraldehyde-3-phosphate dehydrogenase)
- GNAT1 (G protein subunit alpha transducin 1)
- HTR2C (5-hydroxytryptamine receptor 2C)
- HTR3A (5-hydroxytryptamine receptor 3A)
- HTRA1 (HtrA serine peptidase 1)
- IFT81 (intraflagellar transport 81)
- IGHM (immunoglobulin heavy constant mu)
- IREB2 (iron responsive element binding protein 2)
- IRF1 (interferon regulatory factor 1)
- IRS1 (insulin receptor substrate 1)
- ITGB1BP2 (integrin subunit beta 1 binding protein 2)
- KLHL26 (kelch like family member 26)
- MVB12B (multivesicular body subunit 12B)
- NR0B2 (nuclear receptor subfamily 0 group B member 2)
- NRG1 (neuregulin 1)
- PLP2 (proteolipid protein 2)
- PTPRO (protein tyrosine phosphatase receptor type O)
- TMEM267 (transmembrane protein 267)
- TRIM13 (tripartite motif containing 13)
- ZNF287 (zinc finger protein 287)

Down-regulated or lower (45):
AAK1, ANK2, ARSD, ATF7IP, BIN3, CACNA1I, CBL, CBLB, CDK10, CENPQ, DCAF11, DICER1, DNTTIP2, EIF4B, GRN, HACL2, HMGA2, IFNGR1, IFRD1, INTS9, ITIH4, KDM3A, KLHL9, KRT8P12, LEPR,
LINC00472, NOX1, NPAS2, NUDT9, OGFRL1, P2RY2, PNOC, PPP1R14B, PPP2R5D, RAB11FIP2, RAC2, SLC1A4, TAF6, TNPO2, TPSB2, TRAM2, WNT7A, WSB2, YRDC, ZNF493
